Organism: Homo sapiens
Source: CM4AI KOLF21J CRISPRi Gene Perturbation Atlas, Harmonizome

Up-regulated genes (259):
SHISA3 PCDHA7 PENK CAV1 RYR2 TTC36 TRIP13 C8orf89 TTLL11 DQX1 TMEM232 TMPRSS7 CLNK KRABD2 HBG2 LRRC42 PLK3 UBE2Q2 COX8C GOLGA6C TMSB10 MZB1 LRRD1 PTBP3 PCYT1B
TEKT5 TEX28 AKNAD1 TMPPE BOD1L1 DHRS4L2 CGB7 PSMD6 SMNDC1 RPL13 TEX53 QKI MXD3 ART1 BARX1 LRTM3 C16orf78 IL19 RAG2 PANX2 SLC6A18 OR10K2 TNFRSF4 SLFN11 SIRPG
KDM4D NOTUM DHRS9 CHRNB4 CFAP91 ITGA8 NME7 IFT172 TCEA3 CTAGE9 NLRC4 C16orf46 NUTM2D TIMM23B GRAP2 SNAI2 CDHR5 ETV2 TDRD9 ZNF556 TMEM71 LAMB4 BICRAL OCEL1 SMPX
SSB LHFPL6 ARHGAP45 MMP24 ARL14EPL NGB RHOBTB2 ACTA1 AMN IZUMO3 RPS6KA1 KY COL19A1 RNF227 ATOH7 HBA1 LINS1 BTBD19 OLFM4 CHRDL2 PRSS54 GATA1 DYNLT3 HPCA EXD1
OR2B6 RASSF10 NPY2R CDCP2 SPATA31E1 MYH7B CD226 UCP3 CFI KIAA1549L DIAPH2 PLA2G2A PACS2 TAS2R46 ANKLE1 NTRK2 TSGA13 CARD9 RBP4 JDP2 GRK7 ITSN1 TFAP2A TSPAN8 VCX3A
TNFSF10 PTH2 CCBE1 LOC124903233 CD96 TMC8 MCFD2 TAF7L ARMH2 APBB1IP NMUR1 TP53TG5 KCNJ9 SOSTDC1 MKX PPP3R1 NXPE1 DRD4 FAM194C IGIP DOCK4 RAET1E ZC3H11D PTPRH HTR6
C3orf22 OTUD4 GAGE10 MUSK TMPRSS11F TCF25 LGALS14 NHLH2 SLC6A3 NXPE2 UNC50 GEMIN4 PTPN4 ANKRD10 TMEM217 NRAP MIOX KRT5 TRAF3IP3 ATP6AP1 RCN2 TBCD EARS2 LMOD2 GRK3
PPP1R14C CPZ SPIC PTGER1 BMPR1A TRIM27 COL3A1 SPHK1 HNRNPLL LY6G6C CCL24 MYADML2 PRELP NAMPT TMX3 APOC2 BAIAP3 GPX2 HNRNPA1L3 EFCAB3 FAM131A C4orf54 ANKRD63 KLB TUSC3
CCL27 ACTR3C CSF1R PCDHGB5 HADHB PTGFR ZC3H12D KIF3C TBC1D23 MRPS2 MYO5A NTMT1 CD33 OR9Q1 EIF4E1B FOSB SLC39A5 KCNK7 TRIM60 DSG1 TBC1D3I TREX2 SLC25A51 WNT8B IL10
NDP ZFYVE27 LPXN MT1G GBX2 CTSS TMEM248 CD48 DDR2 PLAAT3 DAO LNPEP TIMD4 KRR1 OLFML3 ARSL SLAMF1 COPS9 CACNA1S DLX3 TMOD4 TTC9B SPINT3 GLMP C2CD4A
CDK20 C5AR2 SUN3 EGR2 MNX1 ATAD2 ISLR SERINC4 ATP2B3

Silenced gene: ZBTB12
